Organism: Homo sapiens
Source: Enrichr library LINCS L1000 Chem Pert
Set type: genes differentially expressed after treatment with a drug or compound
Resource: https://clue.io/

Up-regulated or higher (27):
ADH5 APLNR ARID4B ARID5B ASRGL1 CBFA2T2 CD40 CDH3 CRTC3 CTRB2 DMRT1 DNAH3 DNMT3L DPT DYNC1LI2 FBXO11 HIC2 HUS1 LINC03124 MVP NAXD NOTCH1 PTK2B SMYD3 SNCA
TG TRAPPC3

Down-regulated or lower (24):
- AGFG2 (ArfGAP with FG repeats 2)
- ATP8B4 (ATPase phospholipid transporting 8B4 (putative))
- BSPRY (B-box and SPRY domain containing)
- CACNA1I (calcium voltage-gated channel subunit alpha1 I)
- CCNK (cyclin K)
- CDH18 (cadherin 18)
- CDK7 (cyclin dependent kinase 7)
- CEP85 (centrosomal protein 85)
- COBLL1 (cordon-bleu WH2 repeat protein like 1)
- COPZ2 (coat protein complex I subunit zeta 2)
- DAXX (death domain associated protein)
- DLX4 (distal-less homeobox 4)
- ERG (ETS transcription factor ERG)
- GART (phosphoribosylglycinamide formyltransferase, phosphoribosylglycinamide synthetase, phosphoribosylaminoimidazole synthetase)
- HADHB (hydroxyacyl-CoA dehydrogenase trifunctional multienzyme complex subunit beta)
- HOXA10 (homeobox A10)
- ITCH (itchy E3 ubiquitin protein ligase)
- MICALL1 (MICAL like 1)
- OXCT1 (3-oxoacid CoA-transferase 1)
- PHGDH (phosphoglycerate dehydrogenase)
- PTPRC (protein tyrosine phosphatase receptor type C)
- STAT5B (signal transducer and activator of transcription 5B)
- UBE3B (ubiquitin protein ligase E3B)
- ZNF862 (zinc finger protein 862)

Set: CPC003 PC3 24H-nnc 55-0396 dihydrochloride-10.0
